thiamphenicol-1704
Homo sapiens, Harmonizome dataset CMAP Signatures of Differentially Expressed Genes for Small Molecules

Set type: small molecule perturbation
Association: gene-small molecule associations by differential expression of gene following small molecule perturbation
Measurement: gene expression by microarray

Increased expression (98):
RPL10L, CDK18, NR4A1, CCDC71, ACVR1B, LIME1, SCD5, AKR1C2, SOCS6, ARHGEF1, ARF6, YIF1B, GRIP2, CALML3, TXNL4A, FECH, TNKS2, TRIM2, EXD3, HFE, IGFBP5, SCAF4, DDR1-DT, IRS2, C3,
COPZ2, SMIM14, CLN8, LPP, HDAC11, RNF17, YTHDC2, NAIP, MMP2, SNHG14, VIPR2, SIM2, FMO5, MST1L, PLAT, SPTLC2, RASSF1, PTPN14, TMEM209, BCAS1, HLCS, GPX2, SPHK2, UBE2G2, PTBP3,
AFAP1, DYRK3, SUPT20H, UNC93B1, SMARCD3, F11R, CHRNA3, PLEKHB1, MYL10, LPCAT4, ETAA1, ATP2A3, CRYGD, ZFHX2, GSPT1, SLC25A37, ELL, GRK2, MUL1, OSGIN2, PFKFB2, COX6A2, PIP4K2B, BCL11A, RGS10,
INKA2, PLAUR, BMP4, PIK3IP1, LRRC37A3, SLC4A7, RUNDC3A, ZNF227, PRDM2, STX7, ARAP1, EPOR, ASAP3, TMEM8B, INO80D, SLC8B1, VPS53, ASB1, GABBR2, VPS13D, SULT2B1, RANBP3, UBE2I

Decreased expression (97):
ZNF211, CCDC186, SPINK4, SLC68A1, TAF15, CRY2, PHLPP1, ARRB1, ARHGEF26, PADI1, MMP15, KLC2, FOXD1, IRF2BP1, FLCN, FGD1, NR2F6, UGGT2, FRAT1, SUPT3H, REEP4, LHPP, ERCC4, TUT1, TWNK,
SUN2, PYGB, CIDEC, DNAJC17, OLFML2A, ABLIM3, TMPRSS2, SLC35C1, ZNF205, MFAP2, TMEM120B, TBX19, MT1HL1, RSAD1, DHX35, MPP2, TOP6BL, RBM42, IFI35, NPM3, QTRT1, LTBP2, PYCR3, PIN1, CA11,
SLC38A12, CCDC121, KDM5C, TRNAU1AP, ZBTB22, TRAPPC14, TM7SF3, PEX26, ZNF248, PLD2, R3HCC1L, PRICKLE3, CIRSR, APOD, WDR91, GALNT14, URB2, RAC3, EPHA2, TMEM62, RCOR3, PMEL, RNASEL, SLC16A2, RPS14P3,
NIPAL2, ACYP1, TEDC2, SYNJ2BP, CCDC85C, MPP3, ZDHHC24, QSER1, TMEM135, PCBP4, COL9A2, GID4, SLC39A7, H1-0, ZNF701, EEF2KMT, MNX1, GPATCH3, KCNN4, TLN1, AAR2, LPXN
